CPC016 SKB 24H-trichostatin a-10.0
Homo sapiens, Enrichr library LINCS L1000 Chem Pert

Set type: genes differentially expressed after treatment with a drug or compound
Resource: https://clue.io/

Up-regulated or higher (145):
PIK3R3, KNOP1, TMEM230, ARHGAP11A, FGF12, BCL7B, ST6GALNAC2, ANGPTL2, MIF, C2orf72, APBB2, AKR7A2, MINDY1, COG4, CALM1, ATP6V0E1, LRRC41, CA12, SLC35B1, CDK10, ACOX1, CA9, ABHD4, AKAP9, ABCD1,
GATA2, ACVR1B, APOOL, APMAP, FKBP3, ASS1, MAP3K4, TMEM259, ACOT9, ALMS1, HLX, PNP, ECEL1, LDLRAP1, CDH9, ARID1A, CAPN6, ENPP1, STUM, KEAP1, NFKB2, BMP15, AKAP1, CES2, DAG1,
IQGAP1, GHR, PDZD2, SIRAL2, TAF7L, CLCN4, KCNK10, C2orf68, ABCA5, GNAS, COL1A1, HNRNPL, CNOT4, AAK1, ARPP19, DNAJB5, DPY19L2P2, BHMT2, CCND2, FKBP1B, CREBL2, ARL4C, DCLK2, ADD3, CASQ2,
ABCA6, DDO, CCNA1, ALG8, C6orf62, ARHGDIA, ALOX15B, C9ORF38, NAXD, TEDC2, PSORS1C2, CDC25A, AGFG1, GINS3, BIRC5, TMEM97, C14orf93, APOA1, FAM117A, MTF2, NT5DC2, PROS1, ACKR4, ITGA2B, HLA-DRA,
FYN, DCTN5, CLCNKB, MELK, IPO13, RETREG2, C1QB, CACTIN, SPAG7, DNPH1, P2RX5, DKK3, GNAQ, ARNT, HSPH1, ATXN2L, MDH1, TNFRSF4, DUSP1, AOX1, MIR9-1HG, RIPOR1, ELAVL4, CDC14B, HMGXB4,
ERBB3, SEPTIN6, GOLGA1, DRG1, KCNQ1, C1QA, NOTCH1, ATP5PF, FBXO24, ATXN1, EPS8L1, C6orf120, CEP104, PTK2B, CACNA1F, CCL18, EIF2B3, EPB41L1, AURKA, ZNF862

Down-regulated or lower (182):
BCLAF1, PPP1R3A, IER3IP1, TAPBPL, ATMIN, BTF3, KXD1, TUBB6, SIGLEC8, NAV2, CDC14A, UTP25, ISG20, MRPS16, BLCAP, DMAC2L, MOG, EPRS1, MVB12B, GAPDH, PPIA, PTGER3, IFNA14, TCF7, NCKAP1,
EIF4A1, HSPA13, TOP2A, KBTBD2, AMACR, DICER1, RNMT, POLD4, MPP3, BPHL, CDC45, KLK2, ANK2, EEF1D, PPFIBP2, BIRC3, PDE4DIP, POLR2E, LINC01565, COIL, KRT16, PRKAR1B, EIF3M, ARMC9, CDHR1,
P2RY13, CLN3, BRD4, HRH3, ADSL, SPICE1, CD247, CD52, PRPF40A, ALOX5AP, HLA-DMA, NPHS2, DNAJC12, IQGAP1, CEP85, ACTR2, MFAP3L, SH3BP5, ATRAID, CDH6, ADH5, DYRK1B, DUSP4, RFC2, PPP2R5D,
UBE2J1, HAX1, TAX1BP1, DLG4, NUP98, PTGDR, DGCR6L, KNL1, ASGR1, ADCY2, AMIGO2, RFX5, FAM131B, ALX3, SMARCD2, ATXN3, SLC19A4P, COL4A3, TMEM258, MMP2, CASP1, DNAJC6, CCDC25, PCBD1, LILRB2,
ARHGAP25, PLK1, ASAP3, HBB, MLL4, AKAP13, ERLIN1, TCF12, KDM4A, BICD2, ANKRD12, AKT3, KIR2DL2, ILK, MAGOHB, ALG12, COPS2, AASDHPPT, FRMPD4, EIF4G1, CD24, IGFALS, LINC03124, DENR, CFLAR,
DOCK6, BCR, CHIC2, ATP6V1C1, TESK1, FOXG1, MEAK7, WSB1, JPT2, CTSZ, ADAM28, B3GALT1, C3, CD81, ARL3, CORT, CTSS, EP300, CORO2B, ARMH3, IL22RA1, AASS, BHLHE40, GRM1, CREB1,
COL19A1, MNAT1, ARHGAP33, OAZ2, KIF5C, NPHS1, NOSIP, HSD17B11, GNAT1, HEG1, ACVR1, PIGV, CAV1, AMMECR1, CAV2, PVT1, GLP2R, NUP133, KDELR3, CRYZ, PPAN, EDEM3, CALY, ATP2A3, LSM5,
PPP1CA, CAD, SHB, HDAC6, ERG, CBX8, TCF3
